Organism: Homo sapiens
Source: Enrichr library LINCS L1000 Chem Pert
Set type: genes differentially expressed after treatment with a drug or compound
Resource: https://clue.io/

Up-regulated or higher (124):
- SLC38A2 (solute carrier family 38 member 2)
- ALOX5AP (arachidonate 5-lipoxygenase activating protein)
- SHMT2 (serine hydroxymethyltransferase 2)
- PYCR1 (pyrroline-5-carboxylate reductase 1)
- ACTA2 (actin alpha 2, smooth muscle)
- CARS1 (cysteinyl-tRNA synthetase 1)
- CBS (cystathionine beta-synthase)
- TNFSF4 (TNF superfamily member 4)
- MTHFD2 (methylenetetrahydrofolate dehydrogenase (NADP+ dependent) 2, methenyltetrahydrofolate cyclohydrolase)
- SLC7A11 (solute carrier family 7 member 11)
- DNAJB9 (DnaJ heat shock protein family (Hsp40) member B9)
- IER5 (immediate early response 5)
- IDH1 (isocitrate dehydrogenase (NADP(+)) 1)
- CD55 (CD55 molecule (Cromer blood group))
- PSAT1 (phosphoserine aminotransferase 1)
- PHLDA3 (pleckstrin homology like domain family A member 3)
- SURF1 (SURF1 cytochrome c oxidase assembly factor)
- GADD45A (growth arrest and DNA damage inducible alpha)
- HTATIP2 (HIV-1 Tat interactive protein 2)
- DDIT4 (DNA damage inducible transcript 4)
- PPP2R5E (protein phosphatase 2 regulatory subunit B'epsilon)
- ATF6 (activating transcription factor 6)
- SARS1 (seryl-tRNA synthetase 1)
- GARS1 (glycyl-tRNA synthetase 1)
- CEBPB (CCAAT enhancer binding protein beta)
- TBC1D31 (TBC1 domain family member 31)
- ATF4 (activating transcription factor 4)
- CSRP1 (cysteine and glycine rich protein 1)
- MID1 (midline 1)
- WIPI1 (WD repeat domain, phosphoinositide interacting 1)
- PERP (p53 apoptosis effector related to PMP22)
- WARS1 (tryptophanyl-tRNA synthetase 1)
- NEB (nebulin)
- CYRIA (CYFIP related Rac1 interactor A)
- EFEMP1 (EGF-like fibulin extracellular matrix protein 1)
- SLC12A8 (solute carrier family 12 member 8)
- OPHN1 (oligophrenin 1)
- DUSP1 (dual specificity phosphatase 1)
- EPRS1 (glutamyl-prolyl-tRNA synthetase 1)
- B4GALT1 (beta-1,4-galactosyltransferase 1)
- SAMSN1 (SAM domain, SH3 domain and nuclear localization signals 1)
- MAP2K5 (mitogen-activated protein kinase kinase 5)
- CFD (complement factor D)
- DDX3Y (DEAD-box helicase 3 Y-linked)
- KRT19 (keratin 19)
- FBLN1 (fibulin 1)
- CLDN7 (claudin 7)
- ATF3 (activating transcription factor 3)
- RCAN1 (regulator of calcineurin 1)
- PTP4A1 (protein tyrosine phosphatase 4A1)
- HYOU1 (hypoxia up-regulated 1)
- CDH1 (cadherin 1)
- STC2 (stanniocalcin 2)
- MYLK (myosin light chain kinase)
- TNFRSF10B (TNF receptor superfamily member 10b)
- DSP (desmoplakin)
- LY96 (lymphocyte antigen 96)
- HMOX1 (heme oxygenase 1)
- MORC4 (MORC family CW-type zinc finger 4)
- NIBAN1 (niban apoptosis regulator 1)
- IFRD1 (interferon related developmental regulator 1)
- NXN (nucleoredoxin)
- NUPR1 (nuclear protein 1, transcriptional regulator)
- SLC38A1 (solute carrier family 38 member 1)
- GDF15 (growth differentiation factor 15)
- CTH (cystathionine gamma-lyase)
- DCN (decorin)
- NUCB2 (nucleobindin 2)
- PMAIP1 (phorbol-12-myristate-13-acetate-induced protein 1)
- YARS1 (tyrosyl-tRNA synthetase 1)
- ITM2A (integral membrane protein 2A)
- INPP1 (inositol polyphosphate-1-phosphatase)
- GREM1 (gremlin 1, DAN family BMP antagonist)
- FAS (Fas cell surface death receptor)
- KLF4 (KLF transcription factor 4)
- CCPG1 (cell cycle progression 1)
- ACTG2 (actin gamma 2, smooth muscle)
- PGGHG (protein-glucosylgalactosylhydroxylysine glucosidase)
- SLC1A1 (solute carrier family 1 member 1)
- CEBPG (CCAAT enhancer binding protein gamma)
- ASS1 (argininosuccinate synthase 1)
- RHOF (ras homolog family member F, filopodia associated)
- RUNX1T1 (RUNX1 partner transcriptional co-repressor 1)
- FDX1 (ferredoxin 1)
- GFPT1 (glutamine--fructose-6-phosphate transaminase 1)
- PTN (pleiotrophin)
- XBP1 (X-box binding protein 1)
- IARS1 (isoleucyl-tRNA synthetase 1)
- NMRK1 (nicotinamide riboside kinase 1)
- PCK2 (phosphoenolpyruvate carboxykinase 2, mitochondrial)
- SLC7A1 (solute carrier family 7 member 1)
- ARHGEF2 (Rho/Rac guanine nucleotide exchange factor 2)
- MXRA5 (matrix remodeling associated 5)
- RGS2 (regulator of G protein signaling 2)
- FBP1 (fructose-bisphosphatase 1)
- SULF1 (sulfatase 1)
- SNHG32 (small nucleolar RNA host gene 32)
- RND3 (Rho family GTPase 3)
- MARS1 (methionyl-tRNA synthetase 1)
- SH3YL1 (SH3 and SYLF domain containing 1)
- PDGFA (platelet derived growth factor subunit A)
- ZMAT3 (zinc finger matrin-type 3)
- LOC100286895 (cell division cycle 27 homolog pseudogene)
- RPL27A (ribosomal protein L27a)
- INHBE (inhibin subunit beta E)
- TTC13 (tetratricopeptide repeat domain 13)
- CHAC1 (ChaC glutathione specific gamma-glutamylcyclotransferase 1)
- DDIT3 (DNA damage inducible transcript 3)
- SIL1 (SIL1 nucleotide exchange factor)
- ADIRF (adipogenesis regulatory factor)
- SESN1 (sestrin 1)
- CDKN1A (cyclin dependent kinase inhibitor 1A)
- ABCG1 (ATP binding cassette subfamily G member 1)
- FBLN5 (fibulin 5)
- LPAR1 (lysophosphatidic acid receptor 1)
- HERPUD1 (homocysteine inducible ER protein with ubiquitin like domain 1)
- PHGDH (phosphoglycerate dehydrogenase)
- XPOT (exportin for tRNA)
- TESK1 (testis associated actin remodelling kinase 1)
- ASNS (asparagine synthetase (glutamine-hydrolyzing))
- DST (dystonin)
- BASP1 (brain abundant membrane attached signal protein 1)
- GLRX (glutaredoxin)
- LAMP2 (lysosome associated membrane protein 2)

Down-regulated or lower (86):
- MAP4K4 (mitogen-activated protein kinase kinase kinase kinase 4)
- XIST (X inactive specific transcript)
- ZIC1 (Zic family zinc finger 1)
- CXCL1 (C-X-C motif chemokine ligand 1)
- ENPP2 (ectonucleotide pyrophosphatase/phosphodiesterase 2)
- CAPZB (capping actin protein of muscle Z-line subunit beta)
- HSPA1A (heat shock protein family A (Hsp70) member 1A)
- EIF5B (eukaryotic translation initiation factor 5B)
- TGFBI (transforming growth factor beta induced)
- COL4A2 (collagen type IV alpha 2 chain)
- SERPINA3 (serpin family A member 3)
- ALDH1A3 (aldehyde dehydrogenase 1 family member A3)
- TRIB2 (tribbles pseudokinase 2)
- ALDH1A1 (aldehyde dehydrogenase 1 family member A1)
- FEN1 (flap structure-specific endonuclease 1)
- LIMS1 (LIM zinc finger domain containing 1)
- CXCL8 (C-X-C motif chemokine ligand 8)
- HPRT1 (hypoxanthine phosphoribosyltransferase 1)
- RAD54B (RAD54 homolog B)
- TM4SF1 (transmembrane 4 L six family member 1)
- PTPRZ1 (protein tyrosine phosphatase receptor type Z1)
- SYNCRIP (synaptotagmin binding cytoplasmic RNA interacting protein)
- SELENOP (selenoprotein P)
- IFITM1 (interferon induced transmembrane protein 1)
- POLE2 (DNA polymerase epsilon 2, accessory subunit)
- PLP1 (proteolipid protein 1)
- FABP7 (fatty acid binding protein 7)
- MOK (MOK protein kinase)
- LAPTM4B (lysosomal protein transmembrane 4 beta)
- TNS3 (tensin 3)
- TUBB (tubulin beta class I)
- QKI (QKI, KH domain containing RNA binding)
- PBK (PDZ binding kinase)
- ALDOC (aldolase, fructose-bisphosphate C)
- CNN3 (calponin 3)
- SEMA4C (semaphorin 4C)
- CLPX (caseinolytic mitochondrial matrix peptidase chaperone subunit X)
- GSTT1 (glutathione S-transferase theta 1)
- LPL (lipoprotein lipase)
- PRMT1 (protein arginine methyltransferase 1)
- RHOB (ras homolog family member B)
- DCBLD2 (discoidin, CUB and LCCL domain containing 2)
- TACC1 (transforming acidic coiled-coil containing protein 1)
- TGFBR2 (transforming growth factor beta receptor 2)
- CD59 (CD59 molecule (CD59 blood group))
- PEG10 (paternally expressed 10)
- TCTN1 (tectonic family member 1)
- SERPINF1 (serpin family F member 1)
- MARCKSL1 (MARCKS like 1)
- YWHAH (tyrosine 3-monooxygenase/tryptophan 5-monooxygenase activation protein eta)
- SPARC (secreted protein acidic and cysteine rich)
- PKM (pyruvate kinase M1/2)
- EDNRB (endothelin receptor type B)
- GRWD1 (glutamate rich WD repeat containing 1)
- SPTBN1 (spectrin beta, non-erythrocytic 1)
- PPIG (peptidylprolyl isomerase G)
- SLC5A3 (solute carrier family 5 member 3)
- TFPI (tissue factor pathway inhibitor)
- LAMP1 (lysosome associated membrane protein 1)
- CADM1 (cell adhesion molecule 1)
- TNC (tenascin C)
- TUBB2A (tubulin beta 2A class IIa)
- HLA-DPA1 (major histocompatibility complex, class II, DP alpha 1)
- NR1H2 (nuclear receptor subfamily 1 group H member 2)
- CLPTM1 (CLPTM1 regulator of GABA type A receptor forward trafficking)
- SLC5A6 (solute carrier family 5 member 6)
- S100A7 (S100 calcium binding protein A7)
- SEMA3C (semaphorin 3C)
- TUBB3 (tubulin beta 3 class III)
- WWTR1 (WW domain containing transcription regulator 1)
- REG3A (regenerating family member 3 alpha)
- NUP62 (nucleoporin 62)
- NID1 (nidogen 1)
- IGHM (immunoglobulin heavy constant mu)
- SLC29A1 (solute carrier family 29 member 1 (Augustine blood group))
- TOP2A (DNA topoisomerase II alpha)
- EPB41L2 (erythrocyte membrane protein band 4.1 like 2)
- CXCL6 (C-X-C motif chemokine ligand 6)
- RAB4A (RAB4A, member RAS oncogene family)
- ITGB6 (integrin subunit beta 6)
- TUBB4B (tubulin beta 4B class IVb)
- TIMP3 (TIMP metallopeptidase inhibitor 3)
- COL4A1 (collagen type IV alpha 1 chain)
- SERPINE2 (serpin family E member 2)
- ERBB3 (erb-b2 receptor tyrosine kinase 3)
- TXNDC9 (thioredoxin domain containing 9)

Gene set: LJP007 A375 24H-TPCA-1-10
